# BRD-K67075780_TGX-115_HT29_24.0_h_160.0_um

Organism: Homo sapiens
Source: Harmonizome dataset LINCS L1000 CMAP Signatures of Differentially Expressed Genes for Small Molecules
Set type: small molecule perturbation
Association: gene-small molecule associations by differential expression of gene following small molecule perturbation
Measurement: gene expression by L1000 assay

Increased expression (97):
INAVA, MSLN, HERPUD1, AKR1B10, SFRP4, NMRK1, ABCA1, IRS2, METRN, RGCC, MYO1D, ZHX2, DNAJB9, IL1R1, GPNMB, GARS1, NUCB2, S100P, WDR45, MTUS1, VEGFA, SCGB1D2, SCG5, CTSL, CEBPA,
1060P11.3, POU2AF1, STXBP1, HMOX1, FMOD, ETHE1, FTH1, SLC7A11, GLS, PLPP3, DUSP5, PTP4A1, YPEL5, FGFR1, BTG1, JUND, WIPI1, AKR1C1, RNASE1, AKR1C2, PDE4B, ABCC3, UTP14A, MFAP5, CYP4B1,
GPX2, GREM1, EEF1A2, RAP1GAP, NEAT1, SNX13, FZD6, NUPR1, DOCK9, TPP1, CD40, PRG2, PPFIBP2, SCGB2A1, ASS1, GLRX, COMP, DSP, SULF1, ACKR3, SIK1, EPAS1, DDIT3, MXI1, TACC2,
APOD, TRIB3, FADS3, CD55, DDIT4, GDF15, SQSTM1, RIOK3, DUSP3, PLPP2, PSAP, BHLHE41, DHRS3, BEX4, ELANE, BTG2, UGDH, INHBA, PAPSS2, MGLL, DNAJB2, VAT1

Decreased expression (79):
ACAT2 ORC6 PLK4 DLGAP5 PRC1 CDKN3 TPX2 SHCBP1 NAAA LOX ZWILCH RACGAP1 KPNA2 CLTB MELK PLK1 PBK AURKB CENPA CDK1 KIF2C ATAD2 RRM1 PPAT NCAPD3
TOP2A HOPX CKS2 EED CST3 KIF20A CENPE GINS1 BID H2AZ1 TSEN2 TRIP13 LSM3 FOLR1 BUB1 GLIPR1 BIRC5 MAD2L1 KIF18B NCAPG CALML3 FAM111A GUCY1A1 HSPB1 FOXM1
AMD1 SORD CDC25A RFC3 ANGPT1 HSPB8 IL13RA2 SLC15A2 CCNA2 RGS2 SPDL1 NPY GTSE1 CSE1L CYB5A CEP55 SCML1 MCM10 SPINK2 HMGN3 AURKA PCLAF TACC3 KIF20B VRK1
UBE2C PHLDA1 LMNB1 PPL
